Gene list: LJP006 HME1 24H-Y-39983-10
Species: Homo sapiens
Database: Enrichr library LINCS L1000 Chem Pert
Set type: genes differentially expressed after treatment with a drug or compound
Resource: https://clue.io/

Up-regulated or higher (71):
SOX11, FABP4, ZNF91, PTDSS1, MARCHF6, JAG1, GPC1, HOPX, DSC2, PAN2, PAWR, PUS7, KDELR2, APOD, OBSL1, A2M, AREG, HLA-DQA1, GUCY1A1, NDRG1, ETS2, ARHGEF4, DST, SPINK2, CCNB1IP1,
FHL1, ARFIP2, IGKC, NKTR, NMU, DHRS7, SFTPA2, SLC27A3, TPD52, USP7, PCBP2, COL1A1, MAOB, F12, P3H2, NTRK2, NETO2, GFUS, TAGLN, KRT14, RPL31, IGFBP2, NEFL, AQP3, HLA-DQB1,
S100A4, SERPINB5, PRDX2, COL3A1, TMEM45A, LTA4H, KRT16, ID1, CLCA2, TCF3, KLF10, CFD, COCH, EIF4A1, DSC3, PRR7, TUBB2B, SPRR1B, SLC35F2, CA1, TPD52L1

Down-regulated or lower (82):
AGTR1, ANP32E, ATF3, ATF5, CADM1, CAPN1, CCNB1, CDKN2C, COL15A1, CXCL3, CXCL5, CXCL8, CYP4F3, DEPDC1, DHRS9, DKK1, DLC1, DUSP5, EGR1, ENPP2, ENSA, ENTPD1, ETS1, ETV1, F5,
FDFT1, FNBP1, FZD7, G0S2, GATA3, GNG11, HMGCS1, IFIT1, IL6, IL6ST, INSIG1, ITGB3, JADE2, KRT19, LCN2, LDLR, LMNA, LMO4, LOXL2, MAFF, MCL1, MDFIC, MLPH, MMP1, MSMO1,
MUC1, NAT1, NQO1, PDLIM4, PEG3, PFN2, PGCKA1, PIR, PLAAT3, PLAU, PLK1, PLOD2, PTGES, PTX3, RAC2, RGS1, RPL38, RPS11, SCD, SLC2A3, SMAD3, SPP1, SRSF5, STC1, STMN1,
TCIM, TCN1, TF, THBS1, TIAM1, VWA5A, ZFAND5
